EP300 KD human GSE50588 sample 2815
Homo sapiens, Enrichr library Gene Perturbations from GEO

Study: GSE50588
Set type: genes differentially expressed after knockdown, knockout, mutation or overexpression of the named gene
Resource: http://www.ncbi.nlm.nih.gov/geo/

Up-regulated or higher (233):
ABHD14A, ABRACL, ACKR3, ADD3, ADNP, AGL, AHCTF1, APH1B, ARHGAP19, ARHGAP9, ARPC5, ATP11B, ATP5MG, AURKA, AZIN1, BAZ2B, BCAT2, BCHE, BSG, CALM1, CAT, CCDC92, CCNB1, CD164, CD69,
CEPT1, CHD4, CHI3L2, CLIP3, CNBP, COL9A2, COPRS, COPS2, COXFA4, CPNE8, CPOX, CPT2, CRADD, CRY1, CSK, CTTN, CTXN1, CYBRD1, CYP1B1, CYRIB, DAZAP2, DCP2, DDX60, DENND5A, DLD,
DOCK8, DPCD, DUSP2, DUSP3, DYNLL1, EAPP, ECHDC1, ECHS1, ECT2, EID2B, EIF1AX, EPDR1, ERAP2, FAM162A, FAM217B, FIS1, FNIP2, FOCAD, FTH1P3, FUT8, FYTTD1, GABARAPL2, GALC, GCHFR, GIMAP2,
GMNN, GNAI2, GSTT1, GXYLT1, H2BC12, HACD2, HAT1, HEBP2, HERC6, HIF1A, HIGD1A, HLA-G, HMGB2, HOXB5, HOXB6, HOXB7, HSPA1A, IFI27, IFI44, IFI6, IFIT1, IFIT3, IFITM2, IFITM3, IL13RA1,
INPP5D, IQGAP1, IZUMO4, JADE2, KCNK1, KIF18A, KIF21A, LAMTOR4, LEPROTL1, LIAT1, LMO3, LRP10, LTB, LUC7L3, MARCKSL1, MCOLN3, MCRIP2, MNAT1, MOB1A, MOV10, MRPL15, MRPL19, MSMO1, MT1A, MT1F,
MT1X, MTMR9, MXD1, MYD88, MYL12A, NACA4P, NAE1, NDUFA6, NDUFAB1, NDUFB10, NDUFB2, NDUFB9, NHLRC3, NISCH, NMI, NR2F6, NUCKS1, P2RY11, PARP12, PBDC1, PDX1, PGK1, PGM1, PHF23, PIK3AP1,
PNKD, PPIC, PRMT6, PRR7, PTGES3, PTMS, PTOV1, PTP4A3, PTPN22, PTPN6, PTRHD1, PTTG3P, PURB, RAP2C, RASA1, RGS2, RHBDD2, RHOBTB3, RNASEH2B, RNF7, ROMO1, RPL23, RPL23AP64, RTL8C, RTRAF,
RYK, S100A11, S100A4, SACM1L, SEMA7A, SEPTIN7, SERPINB1, SERPINB6, SGSM2, SIRT6, SLBP, SLC25A12, SLC25A13, SLC43A2, SOX9, SPA17, SPAG1, SRRM2, SRSF7, ST6GALNAC5, STAP1, STAT1, STK36, TBC1D9B, TCEAL4,
TCP1, TLR10, TMEM131L, TMEM14B, TMEM170B, TP53I3, TRAF5, TRIP12, TRMT10C, TRO, TRPV2, TSLIG3A, TST, TUBD1, TXNIP, TXNRD2, UBALD1, UGP2, UQCRHL, USF2, VPS36, VPS50, WASHC4, XCL1, YEATS4,
YWHAG, YY1, ZFAND6, ZFP36L1, ZMYM2, ZNF274, ZNF721, ZNF91

Down-regulated or lower (367):
AARS1, ACSM3, ADA2, ADAM19, ADGRG5, ADM, AKAP19, ALDH2, ANG, ANKRD10, ANKRD37, ANTXR2, ANXA5, AP3M2, APOBEC3B, APOBEC3H, APOL3, ARID3A, ARID5B, ARL5B, ARMCX3, ARPC5L, ASCL1, ASS1, B3GNT2,
B4GALT7, BAMBI, BANP, BCAR3, BCL10, BKGD, BTN3A1, CAMP, CARMIL1, CAV1, CCL17, CCL5, CCNC, CCNG1, CCR10, CCR2, CD38, CDK5RAP1, CDR2, CEBPB, CEL, CERKL, CFLAR, CHST12, CHST7,
CITED2, CLC, CLIC1, CLINT1, CNST, CNTNAP1, COASY, COL5A1, COPG1, CREB3L2, CRELD2, CRIPT, CRYM, CS, CSRNP1, CTH, CXCL10, CXCL8, CXCR4, CXCR5, CYTH4, DANCR, DCAKD, DDIT3, DDIT4L,
DDOST, DESI1, DHRS3, DIABLO, DIPK2A, DNAJB11, DNAJB9, DNAJC3, DPAGT1, DPH2, DUSP5, EAF2, EDEM1, EDEM2, EEF1AKMT3, EEIG1, ELMO1, ENPP2, EP300, ERI1, EVI2A, FABP4, FAF2, FAM107B, FAM149B1,
FBXO33, FCER2, FCRL2, FCRLA, FICD, FJX1, FLI1, FNDC3B, FOXO1, FTSJ1, GADD45A, GALM, GAS2, GATM, GDF15, GEMIN2, GFPT1, GLCCI1, GLDC, GLT8D1, GMPPA, GNA15, GNG7, GNL3, GPAT3,
GPER1, GPR15, GPR15LG, GPX7, GRAMD2B, GRSF1, GSDME, GZMH, HAVCR2, HCST, HDDC3, HDIP1, HEY1, HILPDA, HIPK2, HLA-DMA, HLA-DOA, HLA-DOB, HMCES, HMGN4, HROB, HSP90B1, HSPA5, HVCN1, HYOU1,
ID2, IER3, IFNG, IGFLR1, IGLL1, IL10RA, IL12A, IL23A, ILDR1, INHBE, IQCB1, IRAK2, ISCU, ISG20, ITGAL, ITGB7, ITPRIP, JCHAIN, JUN, KCNAB1, KCNN3, KCTD12, KLF10, KLF2, KLF9,
KLHL5, KLK1, KLK4, LAMP3, LAPTM4B, LAPTM5, LAX1, LEPROT, LGALS14, LGMN, LINC00426, LMAN1, LMNA, LSM12, LSP1, LYLDT1, LYSMD4, MANF, MAP3K7CL, MAP7D2, MAPK6, MAPKAPK2, MDFIC, MEF2D, MEI1,
MGAT1, MNS1, MR1, MRE11, MRPS31, MSC, MSI2, MYB, MYL2, MZB1, NAPSB, NCF2, NIBAN1, NKG7, NLRP7, OAF, OSTCP2, PALD1, PDCD2L, PDE4B, PDGFD, PELI1, PGM3, PHF21A, PHGDH,
PIM1, PIM2, PITPNB, PLEKHF1, PLEKHH3, PLPP5, PNOC, PPID, PPP1R15A, PPP1R16B, PPP3CC, PRDM1, PRMT2IP, PSAT1, PUDP, PUS7L, PXT1, PYCR1, RAB30, RAB33A, RAP2A, RAPGEF5, RASAL3, RASGRP3, RB1,
RBM47, RCC1, RCSD1, REPIN1, RGCC, RGS1, RGS16, RHOQ, RIPOR2, RMI2, RNF103, RNF122, RNF19A, RPN1, RRAGD, RTTN, S100A10, S100A9, SCARB2, SCPEP1, SDC1, SDF2L1, SDHA, SEC13, SEC61A1,
SEL1L3, SELL, SEMA4A, SEMA5A, SERPINB10, SERPINE2, SGK1, SHROOM3, SIAH2, SIGLEC14, SLAIN1, SLC1A5, SLC2A1, SLC2A5, SLC35A3, SLC35A5, SLC37A4, SLC3A2, SLC43A3, SLC44A1, SLC6A4, SLC9A7, SLCO4A1, SMIM14, SNHG1,
SNORD13, SNX5, SOCS2, SPCS1, SPCS3, SPRY1, SRP72, SRPRA, SSR3, ST6GAL1, STT3B, STX11, SYTL3, SYVN1, TBX15, TCF19, TCN2, TENT5A, TENT5C, TGFBR3, TGM5, TIMCC, TIMD4, TIMMDC1, TLR7,
TMED2, TMED5, TMEM140, TMEM243, TMEM267, TMEM273, TMOD1, TNFRSF17, TNFRSF1B, TNPO1, TNS3, TOX2, TP63, TPT1, TRAPPC6A, TRIB1, TRIM69, TRIM8, TSC22D3, TUBB2B, TWSG1, TXNDC11, TXNDC5, UBALD2, UNC13C,
VARS2, VASP, VOPP1, VPS37B, VWCE, WFDC2, WFS1, WIPI1, WNT10A, XBP1, XPOT, ZBTB32, ZFP36L2, ZFYVE21, ZNF395, ZNF79, ZNF841
